CPC006 HT29 24H-bx-795-10.0
Homo sapiens, Enrichr library LINCS L1000 Chem Pert

Set type: genes differentially expressed after treatment with a drug or compound
Resource: https://clue.io/

Up-regulated or higher (136):
AASS, ACSF2, ACTG1, ADCYAP1, ADH5, AGO2, AKR1A1, AKR1C3, ALDH18A1, AOC3, AP2B1, APOE, AQP1, ARHGEF15, ARHGEF3, ARHGEF4, ARID5B, ARMC6, ART1, ASMTL, ATP1A1, ATP2C1, ATP5F1D, ATXN10, AZIN1,
B4GALT4, BAHCC1, BCKDK, BCL10, BICD2, BLTP1, BNC2, CALM1, CARD8, CARMIL1, CAT, CCDC106, CCND2, CCR9, CD244, CD47, CDC20, CDHR1, CEBPD, CELF2, CENPS, CEP76, CEP83, CERS4, CFH,
CGGBP1, CHMP1B, CLDN7, CLEC10A, CLEC4M, CNOT1, CNPPD1, CNPY2, CPD, CST8, DCUN1D4, DDX18, DDX28, DDX3X, DHRS7, DNAI2, DST, EDEM3, EI24, EIF4E, EMC7, EMG1, EPB41L2, EPB41L3, EPRS1,
ERAP1, ERLIN1, ESR1, ETF1, FDFT1, FZD3, GGPS1, GNB2, GPR37, GTF2H2B, H3C8, HEXB, HEY1, HLF, HTR5A, ICA1, IKBKB, IL15, ILK, INPP5D, ITPK1, JPT2, KCND3, KCNMA1, KDM5A,
KHSRP, KIF5B, KRT84, KXD1, LDB3, LHCGR, LMF2, LMO4, MLN, MMP16, MRPL20, NOP14-AS1, NOS3, NRF1, NTHL1, OAT, ODR4, OR2B2, P4HA2, PAX4, PHKB, POLR1C, PRKCI, RAC2, RAP1GAP,
RHPN1-AS1, SEC63, SH3BP5, SND1-IT1, STAC, STIMATE, SYK, TMEM63A, VAV3, WSB1, ZNF329

Down-regulated or lower (71):
ADGRE5, MELK, RETREG2, AURKA, CCL22, CALU, ACTL7A, SOX11, REEP4, NUP133, DCPS, BABAM2, CNOT3, CA14, CST6, CNOT6, CD7, NIBAN1, EID1, CNOT8, CTNNA1, MAPKAPK2, GTF2E2, TFDP1, CYP1B1,
PPP2R5D, CRKL, ABCC6, ITGA5, DICER1, CLCA1, PLCB3, CEP135, PAICS, IL27RA, AP3S2, ATXN1, CREBBP, AMBN, ALB, AOAH, GFPT1, CD164, GAPDH, DSN1, CROCC, DDB2, DNAAF2, ICAM3, HBS1L,
IFI44L, IGFBP1, ADAMTS7, FOXG1, CNPY2, CAP2, ERG28, CAPRIN1, ASMT, GOLGB1, ARPP19, CAPNS1, CHST2, ATXN7L1, COMMD4, CYB5B, ARL6IP4, ALDOB, APBB2, CAPRIN2, APRT
